Gene list: BRD-K54997624_BYL719_MCF10A_3_h_3.33_um
Species: Homo sapiens
Database: Harmonizome dataset LINCS L1000 CMAP Signatures of Differentially Expressed Genes for Small Molecules
Set type: small molecule perturbation
Association: gene-small molecule associations by differential expression of gene following small molecule perturbation
Measurement: gene expression by L1000 assay

Increased expression (32):
1060P11.3 ACSL1 ADGRG6 APOBEC3B BTG1 CBLB CD55 CHIC2 CSGALNACT1 DDX3Y DPYSL2 DUSP1 EIF1AY GRK5 ID1 ID2 ID3 IGFBP2 INPP5A KDM5D KYNU MAOA NR3C1 PHKB PPP3CA
RFX5 RPS4Y1 TBC1D9 TLE1 TNFSF10 TSC22D3 USP6NL

Decreased expression (31):
- TUBB2A (tubulin beta 2A class IIa)
- TF (transferrin)
- COL5A2 (collagen type V alpha 2 chain)
- SFN (stratifin)
- CPVL (carboxypeptidase vitellogenic like)
- JUN (Jun proto-oncogene, AP-1 transcription factor subunit)
- CBFB (core-binding factor subunit beta)
- PRMT1 (protein arginine methyltransferase 1)
- SPAG4 (sperm associated antigen 4)
- EGR2 (early growth response 2)
- SERPINA1 (serpin family A member 1)
- CCND1 (cyclin D1)
- ADO (2-aminoethanethiol dioxygenase)
- TNC (tenascin C)
- NOSIP (nitric oxide synthase interacting protein)
- SDC4 (syndecan 4)
- EPHA3 (EPH receptor A3)
- ADM (adrenomedullin)
- TNFAIP6 (TNF alpha induced protein 6)
- PLBD1 (phospholipase B domain containing 1)
- BCAT1 (branched chain amino acid transaminase 1)
- CXCL14 (C-X-C motif chemokine ligand 14)
- ACTR2 (actin related protein 2)
- PPIF (peptidylprolyl isomerase F)
- BEX1 (brain expressed X-linked 1)
- RPIA (ribose 5-phosphate isomerase A)
- KRT17 (keratin 17)
- C3 (complement C3)
- BHLHE41 (basic helix-loop-helix family member e41)
- SOX9 (SRY-box transcription factor 9)
- LMO3 (LIM domain only 3)
